Organism: Homo sapiens
Source: Enrichr library Gene Perturbations from GEO
Set type: genes differentially expressed after knockdown, knockout, mutation or overexpression of the named gene
Resource: http://www.ncbi.nlm.nih.gov/geo/

Up-regulated or higher (318):
RANBP1 LAPTM4B HMGN1 SOD1 SLIRP MRFAP1 ROMO1 KIFBP TUBB4B UBA1 TM7SF3 SLC19A1 LSM4 CKB GARS1 CAP1 MIS18A HOXB9 ATP6AP1 DDX39B EIF3F UBC PEPD MORF4L2 RCN2
HNRNPAB LDHB COX8A RDX CDC25B CNBP KCTD20 GLRX5 VBP1 AHSA1 UBALD1 PSMA3 TSPAN13 EFTUD2 NDUFA13 BRD3 PRDX3 KLHL23 TPT1 ACLY PTTG1IP PABPN1 PKMYT1 TUBB SIVA1
BCOR MARCKSL1 MLF2 HSPD1 HACD3 HNRNPA0 OSTCP2 EIF4H PRDX6 CA2 STAG2 CCDC117 TMEM230 ATP5F1E GAPDH YWHAE GALNT11 MLLT11 PHPT1 VPS51 SUPT5H RPS12 CKAP4 RPS27L PTMS
RPL3 NDUFS5 C6orf62 GRINA RPS27 PGK1 RPS13 SELENON PRDX1 UHRF1 UQCRHL MRPL12 NDUFB2 LAGE3 TOMM7 BSG EDF1 ACAT2 MRPL51 SERF2 ACP1 NRDC SRRM2 EIF3L PA2G4
UQCRH RRM1 TPI1 TOP2B NHP2 PRKAR1A TSPYL1 SAMD4B ACTR2 COX7B NDUFAB1 YBX3P1 SREBF2 AKR1B1 SSB PSAP SFT2D1 SLC38A1 SUPT16H MYL12B HNRNPR MCM4 RTL6 GPX4 AMZ2
NDUFB3 SCAF4 DARS1 PPP1R14B ARHGAP19 HSPA8 LY6E UBA52 PSMD10 TYMSOS PTDSS1 TBCB ALDH7A1 MTF1 COX5A RNASEK PPDPF ENY2 NME2 CLNS1A DBI COX6B1 TMEM243 LDHA FOXO3B
USP5 PSMB5 RPLP2 HOXA5 INO80E COX7C DHX30 YY1 CSTB FKBP1A PABPC1 BBX PDIA6 ID2 NDUFA1 SNRPF ADIPOR1 RPS11 SARAF NMU EIF4G3 DNAJC7 CLPTM1 ATP5F1A CST3
DYRK1B ITCH-IT1 SMC3 EIF4EBP2 CDC34 VIM HSP90AB1 SRM TRIM28 LIG1 ATP5PO APEX1 NSA2 TMEM147 TXN SLC25A39 PRRC2A PSMB2 MRPL23 ECH1 MAT2A ARID3A ESD PFN1 EIF3E
MANF DCAF7 MRPL41 IGFBP5 RPA3 TCF3 CCT8 DYNLT1 DDT ACTN4 MTA1 LSM14A RPL15 PDCD5 LITAF H3-5 SLC20A1 COX6C HPRT1 CTDNEP1 PYCR2 POLR2I NOP56 OAT NUP85
EIF1AX RPL36AL UQCRC1 SRSF2 BFAR METTL5 MRPL2 EI24 RPA1 H2AZ1 TMBIM6 GNAS SSRP1 GOT2 SLC35E1 CEBPA ACTG1 MSN MALSU1 POLR2E NDUFA12 ATP1A1 RNF40 RAB5IF LGALS3BP
CISD1 EEF1A1 RPS9 KANSL1 CALR TSPAN3 YTHDF2 NDUFV2 DDX21 EIF3B RPLP0 AURKB MYH10 SUPT6H EIF4B ARF5 BRI3 MRPL3 TUFM PGD CMTM6 UQCC2 MRPL18 SEC11A IMPDH2
USP14 HNRNPM ZNF581 ZNF395 SF3B5 EIF4A3 HINT1 DNPH1 TMSB10 RPS10 LAMP1 RBM42 RAD23A NDUFV1 SMARCC1 COXFA4 HSP90AA1 ACTB GSTO1 C12orf57 XIST CSNK2B PSMA4 RTL8A H1-10
PPP2R1A GPAA1 SDCBP IARS2 RTN4 RUVBL2 EIF4G2 RPL10 ABCB7 MYL12A MACROH2A1 FTL CLPTM1L SPCS1 RPL12 MCM3 EIF4A2 ODC1

Down-regulated or lower (282):
BRIX1, SUZ12, CALM3, CBS, MLLT3, CCNG1, NCMAP, ZYX, EBNA1BP2, PGRMC1, CTXN1, RPS24, ASNS, NCKAP1, POLR2A, STK32B, RPL9, XAB2, RUSF1, RBM23, TMEM256, AARS1, TSR2, RCC2, TUBB2B,
SMAD4, FOXC1, RPL13AP6, TRA2B, CDC37, SDAD1, SLC7A5, ASCC2, HSPA1B, ZNF486, BOP1, EMD, RPL23, TUBA1B, KRT17P5, WDR18, IRAK1, RPL6, RPS14, MATR3, CENPB, NCOA4, RPS17, MRPL36, ZNF511,
STOML2, SARS2, COX6A1, RPS4X, RPL39, EPN1, EWSR1, SRSF1, LAMC1, ATXN2, FERMT2, COPS3, NUP62, FLOT2, ATP6V0E2, PUF60, ATP5MC2, HEBP2, U2AF2, TOP3B, NARS1, SLC66A2, TNPO2, DNAJA3, G6PC3,
COX7A2, EIF3K, H4C3, RPL30, ITM2B, RPL10A, POLD2, DNMT1, CNOT1, EVL, TOMM40, RPS29, GSPT1, PSAT1, FOXD1, RBM14, IGF2R, SNHG15, P4HB, PAIP2B, AUP1, SARS1, RING1, SLC25A5, BRAT1,
PSMB3, STRA13, VDAC2, STARD7, RPS18, HCFC1, CDC20, HSPE1, RPS21, RANGAP1, ALPP, SF3A2, RNF181, CD99, FKBP4, SF3B2, NDUFB8, ATF4, LOC101927843, JMJD8, MARCKS, CD81, ZMPSTE24, RPS6, CFL1,
SGSM2, PPP2CA, PPP4C, PSMC5, BTG1, CEBPZ, ARHGEF2, CCDC59, RPP21, PSMC4, YARS1, MED10, KPNB1, SBF1, YWHAQ, H1-2, FASN, PHGDH, HGS, CDT1, TOMM22, CDK2AP1, SCD, SLC25A51, NIFK,
HNRNPUL1, ERAL1, GRPEL2, CKS2, GDI2, ALKBH5, SRRM1, ILF2, RPS25, SPATA2L, NUCB1, RACK1, ZDHHC8, FBL, ZFR, DNAJC28, TMEM186, RPS15A, LZTR1, SNHG5, SF3B4, ARF1, NAA10, NT5C, ZNF14,
SNX3, PCBP1, SLC38A2, DNM1P46, BCO2, POLR2F, SCAMP3, TUBA1A, B4GALT3, IRX3, KLHDC3, FAM3A, RPL38, SCARB1, RPS16, CDH2, ADRM1, WBP2, TOMM20, VTI1A, ZNF787, NOP58, SARNP, LSM2, UBE2E1,
BRD2, GSTP1, UBB, NDUFS8, C19orf48P, UBQLN4, TUBA1C, RPL4, NOL7, HSPA1A, CNIH4, FSCN1, LRRC41, HSP90B1, DYNC1H1, PPP6C, CCT2, SND1, RAB9A, C1QBP, KDM1A, SINHCAF, SCAP, ZNF569, TKT,
DDA1, TCP1, SLC7A1, COX4I1, MCM7, SYS1-DBNDD2, TRAM1, CEBPB, GPI, TRABD, EIF5A, URI1, PAF1, RPS27A, NDUFB10, SFXN1, HNRNPC, DEK, H2BC12, DYNLL1, AHR, OAZ1, TRRAP, TSC22D4, EIF3D,
HES4, SNRPB, IL18, SNAR-A1, PIN1, NME4, CYFIP2, UBE2M, FAM50A, PSMC3, VARS1, DDOST, MIF, MARCHF7, UTP4, SLC3A2, SMARCA4, CEBPG, GNL2, EEF2, BCYRN1, PRMT1, RPL11, GCN1, RSRC2,
E2F3, POLE, CYC1, BTBD2, DDX1, SAE1, PPP1R15A

Set: SNRK overexpression human GSE30185 sample 1913
Study: GSE30185
